# CASP8

Organism: Homo sapiens
Source: Enrichr library LINCS L1000 CRISPR KO Consensus Sigs
Set type: genes differentially expressed after knockdown, knockout, mutation or overexpression of the named gene
Resource: https://maayanlab.cloud/sigcom-lincs/#/Download

Up-regulated or higher (246):
HS2ST1 LEPROT HILPDA GCH1 MRPL18 ANXA1 ENPP1 ALDOB NPR3 ID1 SGCE ANKRD28 DEFA5 KCNJ15 SLCO3A1 TGFBR3 PCK1 SERPINB5 KRT23 IGFBP1 EIF2S3 LYVE1 PTX3 LRRFIP1 ATP2B1
TM4SF1 GBP2 BPHL CXADR TIMP4 FNDC3B OASL STX7 MT1H CHPT1 RPP40 ZNF160 KRT6B SLC12A2 SPINK1 TUFT1 PPP1R14B CFD CLTB SPRR1A YIF1A PDCD4 TAP1 TCP1 MAFG
SLC27A2 DDX21 APOA1 LPIN1 SERPINA3 UGT2B28 KCMF1 PF4 ISG20 DNM1L APOD SNAI2 DLX2 DEFA6 PDE10A SPRR2B DNAJA3 BAALC AKR1C1 ABHD4 TPD52 S100A7 TF F2RL1 RBKS
REG1A SAT1 TFRC TIMM22 MAGEA6 FABP1 BTG3 ETFB PROM1 UCHL3 CXCL14 VCAM1 TFPI CNOT4 REV3L FST ADAMTS1 AQP3 PLK1 GLDC CNIH4 DKK1 DSG3 MAPK6 KYNU
STOM DSP SPINK2 KRT8 ZNF721 GPX2 PELI1 PRDX4 TM4SF4 MAP1LC3B SLC38A1 ARMCX3 SERPINB2 MT1G TGFBI SLC1A1 SERPINE2 SLCO4A1 VPS35 GPRC5B PPA1 SKAP2 MMD MT1X KRT5
SGK1 PLIN2 ADM ITGAV TMEM45A LGALS4 SRPRB SCRG1 GRB7 MAGEA12 LXN ELF1 RAB1A LPL CNR1 HBB DHRS2 ECM1 HSP90AA1 LGALSL PERP SNCA PKP1 MAP7 RRAGD
CXCL5 NSG1 SLC39A14 SEL1L3 CTSC RAB29 KRT14 MMP1 CGA ENPEP SLC38A2 UPK1B EFNA1 KRT10 TNFAIP6 SLC35G2 TUBB2B PEG3 S100A8 FOXO4 EIF5A SST DNAJC12 EIF3H HSPB1
GJA1 GSTM3 KRT17 CDKN1A ADIRF EGLN3 SH3GLB1 S100A2 PDLIM1 RPS27L QPRT LYZ SPRR1B ERGIC2 KLF6 RAB9A GNAS S100A10 MT1F TXNIP PDE1A HSPA1A TAC1 PSCA HOXC6
GABRP CRABP1 IFIT3 AKR1B10 AMIGO2 FKBP11 HOMER1 IFI27 AKR1C3 TIMM17B HEY1 S100P APOB CD36 KRT6A S100A9 TNFRSF10B HSD17B2 NUDT9 ADGRG6 GATM CXCL8 ATP1B3 SLC31A2 LIMS1
SYNM CD59 MAGEA3 SPRR3 DNAJC6 PPBP ATP6V1A TRIM29 CLEC2B PSMA7 VNN1 LYPD3 BID SMAP1 GMDS CXCL6 CALML5 PDLIM2 DUSP11 SCGB2A2 ATF3

Down-regulated or lower (247):
DPYD, YWHAH, SORD, TTC39A, TRIB2, FXYD6, CAPG, NCAM1, NEO1, FGL2, LTF, COL9A2, ADO, LTBP2, TIMP3, G0S2, TBL1X, CACNA2D2, CPOX, KANK2, ITGB2, CCR2, TCTA, FCER2, LRIG1,
CIZ1, FCGR2B, CTNND1, TCEAL4, SOX11, RXRA, AEBP1, SETBP1, BSCL2, MYH10, USP14, MUC5B, PLAUR, TFF3, RRM1, POLR2L, GIMAP6, LDB2, TM7SF2, BCL2, RRBP1, POLR2J, AZGP1, IGF1, SMAD7,
PAFAH1B1, MDK, EFNB2, TMSB15A, GATAD1, SMG7, ESR1, CETN2, DIPK1A, TRRAP, PLAAT4, HCLS1, PLN, MNDA, PDLIM7, CD86, PTGER4, HLA-DPB1, HMG20B, PLEKHO1, C7, LGALS3BP, CHD7, NAGA, COL4A5,
LGR5, PTPN22, RTN1, NISCH, FBLN1, FCN1, DMXL2, HSD17B6, FLRT3, MYB, PER3, TGM2, CDK14, RBP1, OGFOD3, ITGA4, AUTS2, AK1, BCAM, FKBP9, MICAL1, NKG7, CDC42EP3, KLK3, CXCL13,
TMEM176B, CYBB, TRMT5, COL16A1, ENTPD1, TMEM131L, DCAF16, CDC42BPB, CTSD, PSRC1, SFRP4, EFEMP1, CD9, APMAP, IRS1, LTA4H, SCNN1A, ATP6V0E2, CLNS1A, TACSTD2, SULF1, KIF1B, PCP4, SFTPA2, RNASE6,
HDAC6, SPRY2, LTB, TM6SF1, PPP1R13B, GALNT6, CLEC4A, ZKSCAN1, PNMA1, ARMCX2, EIF2AK1, TENM4, GPR18, PSMF1, CHI3L1, PRKDC, HPGD, OGN, LST1, TARBP1, RTN3, PARM1, GPR183, KCTD12, BUB1B,
ECHDC2, EIF4G3, HMGB2, ARID1A, ZNF423, ARPC1A, SLIT2, GMPR, SAMSN1, GIMAP4, FMO2, DDAH1, PAK1IP1, IDH1, HLA-DQA1, NRP1, HLA-DPA1, A2M, CYP4B1, SELENBP1, COG7, CUX2, ALOX5AP, POSTN, TRIM13,
LSM5, ALDH1A2, NBL1, MFAP2, ADA2, NKX3-1, CLIP2, KLHDC10, TBC1D9, ADGRA2, DPY19L1, HPN, KLK2, MYOF, ITGAM, PTPRE, CTSH, BTK, CST7, SIX1, TAF6, COL4A3, EPHX1, AR, ENO2,
PFKM, NEFH, NUMA1, CAMK1, NCAPD3, CKB, PAGE4, BNC2, FHOD3, RASGRP1, LAMP3, NACC2, NR2F1, AMPD3, LEF1, WDR7, RAB38, GFRA1, LPCAT1, ABCC4, CTSZ, ALDH2, MCM7, EGR2, LAPTM5,
ANOS1, FIS1, CD81, MAGED1, GOLM1, ZWINT, SLAMF7, CX3CR1, ENC1, MSMB, SEMA3C, POU2AF1, PCYOX1, TNS1, ZFP36L1, PLPP3, RARRES2, GRAMD4, GREB1, MLPH, CLEC7A, WFDC2
